# TRIM4

Organism: Homo sapiens
Source: CM4AI KOLF21J CRISPRi Gene Perturbation Atlas, Harmonizome

Up-regulated genes (243):
PDE1B CHSY3 SPATA3 GPAT3 RIN2 SLC46A3 TRPM4 GAPDHS CLRN1 R3HDML LBHD1 PLGLB1 AANAT LCN2 KLK5 CYP4F12 RHAG CSNK2A2IP TRIM77 SLC2A5 AKAP4 SPDEF RFPL3 NIPAL4 NAT1
SLFN14 GSTT4 TBX20 CRB1 SHCBP1L PTGS1 ACKR2 NSG2 CABCOCO1 MAGEA4 ITPKA TSSK1B ROPN1L PSMD3 AXDND1 LOXL4 VIT CXCL1 RBFOX2 MLC1 CHRM1 TEX55 NKX3-1 CA14 BTK
RNF2 TTLL8 PEX7 RAB27A SCN10A AGO2 SNTG1 PKD2L1 IFI35 YIF1B C11orf86 PRH2 GLS2 RSPH4A FOXP3 SELENOS CCDC171 OR10A6 A1CF ATP2B3 CTAGE15 PTH2 NUTM2F KCNMB1 HLA-E
TRAK2 PAX7 EFCAB9 TMPPE CFC1 BTBD16 VAV1 BCAT1 C9orf152 APOD CNTF ZNF638 PTPRC ABRA BTN1A1 CAPRIN2 ETV3 RTN4RL1 CSAG1 RGS22 OR11G2 NBPF3 AVP ARHGAP15 ABCA3
CSTL1 NTN5 POGLUT1 GBP6 TSHR SLC9A3 RSPO3 IRF4 C8G RBM20 ZKSCAN7 CFAP61 FAM237A SOX1 USP26 TMEM223 NXPE2 NR5A1 FRAT1 CMIP MPP4 BDKRB1 ST6GALNAC2 GLOD5 DAO
RNLS SMIM41 CDRT15 LY96 MYZAP C6orf118 RHCG NR1H4 NMUR1 ZNF595 RAD21L1 CIMIP6 TAF7 PHACTR3 TMEM100 TLDC2 QTGAL MYADML2 LMOD2 AWAT2 MAB21L1 COL20A1 COX7A1 FGF6 TACR2
PDPN MS4A6A SPOCK2 PTTG1IP ADCY2 XPNPEP2 EFCAB12 IGIP CPHXL2 SLC38A11 CA6 SMIM5 OR52E5 GSTT2 KCNA2 ASMT RD3 C10orf67 PSORS1C2 MAP3K7CL CCNF RPAP2 ANO3 SLC25A41 MAB21L2
P2RY13 DYNAP FAM135A NOX1 MILR1 ESPNL PUSL1 DES UTS2 RTBDN CHST10 PDE5A EVPL CLEC14A TEX36 IL19 PHF24 SEZ6L2 KNG1 MMRN2 NKIRAS1 OTUD6A RBBP8NL ZNF71 KRT222
TPPP3 CX3CR1 AQP4 PPP1R3A ELF4 CCDC92 TIPRL ERVFRD-1 LY6G6D CXCL2 MEP1A C15orf62 FETUB SLC22A13 TGFBR3L KATNAL2 CYP2C8 MB LOC124906010 SLC7A4 FAM228A MED27 POLR1E UTS2B ATOH7
OR14A2 CCDC83 TSSK6 PDE6C ZNF496 PIGA SPDYE6 CFAP65 KLHDC1 SNX25 FAM177B EPHB1 KCNQ1 RAET1G LYVE1 NOX3 ANKRD30B TMEM238L
